Immortalized Breast Luminal Enriched GSE108541 3
Homo sapiens, Enrichr library RNAseq Automatic GEO Signatures Human

Study: GSE108541
Set type: genes differentially expressed between conditions of a GEO RNA-seq study

Up-regulated or higher (250):
A2ML1, ABCA12, ABCC2, ABLIM1, ACOT2, ACP7, ADAP1, ADD2, ADGRF1, ADGRF4, ADGRG1, AKR1C3, ALDH1A3, ALPP, ANK3, ANKRD22, ANPEP, AOC1, AP1M2, ARAP2, ARHGAP26, ARHGAP27, ARHGAP8, ARHGEF16, ARHGEF37,
ATAT1, B3GNT3, BBOX1, BCO1, BP-21264C1.1, BTC, BTG2, CA2, CALHM2, CAMSAP3, CASP14, CASZ1, CCDC120, CCDC149, CD24, CDC42BPG, CDC50B, CDH1, CDH3, CDKN1A, CGREF1, CIMIP2C, CLDN1, CLDN4, CLDN7,
CRABP2, CRAT, CST6, CTSH, CXCL16, CYB561, CYBA, CYFIP2, CYP4X1, CYRIA, DAPP1, DBNDD1, DENND1C, DENND2D, DLX3, DMTN, DOCK8, DSC2, ECHDC3, ELF3, EPB41L4A, EPCAM, EPDR1, EPHA1, EPHB2,
EPHX4, EPPK1, EPS8L1, ESRP1, ESRP2, EVPL, FBXL16, FOXI1, FOXQ1, FUT3, FXYD3, FYB1, GATA3, GDA, GDPD3, GJA5, GJB3, GLB1L2, GPAT3, GPNMB, GPRC5A, GRAMD2A, GRHL1, GRHL2, HOMER2,
HOXA10, HR, HSD11B2, ICA1, IGFBP3, IGFL3, IL17RE, INAVA, INHBB, INPP5D, IQANK1, ITGB6, KCNK5, KCNQ3, KDF1, KLK10, KLK5, KLK6, KLK7, KLK8, KLRG2, KRT15, KRT23, KRT6B, KRT80,
LAD1, LAMA4, LARGE1, LCN2, LCP1, LINC03040, LLGL2, LRAT, LRATD2, LY6D, LYPD3, MACC1, MAL2, MALL, MANEAL, MANSC1, MAP7, MAPK12, MAPK13, MARVELD3, MELTF, MFSD6, MGAT4A, MISP, MLH3,
MROH6, MSLN, MTARC1, MTMR1, MUC16, MYEOV, MYO5B, MYO7B, NAAA, NALF2, NCCRP1, NET1, NOX5, NUP210, NYNRIN, OAS1, OCLN, PADI2, PADI4, PARVB, PCDH1, PDGFB, PERP, PI3, PIK3R3,
PKIB, PLEKHG1, PNLIPRP3, PODXL, POF1B, POGLUT3, PPP2R2C, PROM2, PRR15L, PRRG4, PRSS8, PRXL2A, PSCA, PTAFR, PTGES, PTPRB, QPCT, RAB11FIP4, RAB25, RANBP17, RARRES1, RBBP8NL, RHOF, RINL, RPE65,
S100A14, S100P, SAMD12, SCEL, SCNN1B, SCNN1G, SDCBP2, SIRPB2, SLC16A14, SLC43A3, SLC44A3, SLC52A3, SLFN13, SMPDL3B, SP8, SPATA18, SPATC1L, SPESP1, SPRR2E, SPTBN2, ST14, STAC, SYT12, TCN1, TFCP2L1,
THNSL2, TINAGL1, TJP3, TMEM125, TMEM139, TMEM63C, TMPRSS11E, TNFAIP2, TPD52, TPD52L1, TRIM29, TRIM31, TRPV6, TSPAN13, TTC22, TTC9, UNC13D, UPK2, WFDC2, WNT10A, WNT9A, XK, ZBED10P, ZDHHC4, ZNF239

Down-regulated or lower (250):
ACO1 ADAMTS1 ADAMTS14 ADCY1 ADSS1 AGTR1 AJAP1 ALPL AMPH ANOS1 ANXA6 APLN APOBEC3F APOBEC3G ARHGAP25 ATG16L2 BCAT1 BDKRB2 BDNF BGN C1R C1S C8orf88 CADM1 CADM3
CCBE1 CCDC190 CCDC8 CCDC80 CCL2 CCN1 CCN2 CCND2 CD99L2 CDK15 CDKN2B CERCAM CFAP251 CFH CHI3L1 CHRDL2 CHST2 CLIP2 CMKLR1 CNRIP1 COL13A1 COL16A1 COL3A1 COL5A1 COL5A3
COL6A1 COL6A2 COL7A1 CPA3 CPM CPQ CREB3L1 CSF1 CTSC CXCL8 CYP4F22 DCN DKK3 DLG4 DLL1 DNAJC22 DPF3 DPYSL3 DUSP10 DYRK3 ECSCR ENO2 ENPP1 F2R FBLN1
FBLN5 FBXO17 FHL1 FIBCD1 FKBP10 FKBP11 FLI1 FOXA2 FOXF1 FOXG1 FOXL1 FUCA1 FYN GAA GAS1 GASK1A GBP1 GFRA1 GGT7 GJB2 GLIS1 GLT8D2 GPR173 GRAP2 GSDME
HAS2 HDAC5 HEY1 HHIP HOXC4 HOXD8 HS3ST3B1 HTRA1 ICAM1 ICAM5 IFI44L IFIT1 IGF2 IGFBP4 IGFBP7 IKBIP IL1B IL6 INSC ITGA10 ITGA5 ITGBL1 JAM3 KCNJ8 KCNMA1
KRABD1 KRTAP1-5 LDAH LHFPL6 LIN7A LIX1L LMOD1 LPAR1 LRCH2 LUM MAOA MAP3K12 MAP6 MARCHF4 MARCKS MGAT5B MLLT3 MMP1 MMP14 MMP19 MOXD1 MRC2 MSC MSRB3 MTAP
MTCO1P12 MXRA7 NAP1L3 NAT16 NDRG1 NFIL3 NPR3 NREP NTM NTRK1 NUAK2 NUDT11 NXN P3H1 PCBP3 PCSK9 PDE7B PDGFRB PDPN PENK PFKFB4 PID1 PIK3CD PKDCC PKP1
PLAT PLAU PLCH2 PLEKHO2 PORCN PPFIA4 PRR5L PRSS23 PSG5 PTGER2 PTN PTPRN PTX3 PYROXD2 RAB31 RAB38 RASSF4 RFLNB RFTN1 RGS7 RNF122 RPLP0P2 RTN1 RUNX3 SCARA3
SCG2 SCG5 SDC2 SEMA7A SEPTIN4 SEPTIN5 SERPINE1 SH3RF3 SLC26A6 SLC2A3 SLIT3 SMARCA1 SNAI2 SNAP25 SOCS3 SOD2 SPARC SPOCD1 SRGN SRPX ST3GAL2 ST3GAL5 STAC2 STING1 SUSD2
SV2A SYDE1 SYT9 TFPI TFPI2 TGFB1I1 THY1 TIPE3 TMEFF2 TMEM156 TMEM163 TMEM200B TMEM45A TNFAIP6 TSPAN9 TSPYL2 UAP1L1 UBE2L6 UBE2QL1 UCN2 VCAM1 VIM WNT7A ZCCHC24 ZNF266
